# 3hr bortezomib (part 1 of 2)

Organism: Rattus norvegicus
Source: Enrichr library TG GATES 2020
Set type: genes differentially expressed in rat or human cells and tissues after a compound
Resource: https://toxico.nibiohn.go.jp/english/

Genes (3118):
2610008E11Rikl, Aadac, Aamdc, Aars1, Aars2, Aasdh, Aass, Abat, Abca3, Abca8a, Abcb10, Abcb1a, Abcb9, Abcc2, Abcc3, Abcc6, Abcd1, Abcf3, Abcg1, Abhd1, Abhd12, Abhd13, Abhd14a, Abhd14b, Abhd15,
Abhd2, Abhd4, Abhd5, Abhd6, Abi1, Abl2, Ablim1, Ablim3, Abt1, Abtb3, Acaca, Acacb, Acad11, Acap3, Acat2, Acbd3, Acbd4, Acbd5, Acd, Ackr3, Ackr4, Ackr5, Acly, Aco1, Acot13,
Acot4, Acp2, Acsl1, Acss2, Actmap, Acvr1, Acvr1c, Acvr2a, Acy3, Acyp1, Adamts1, Adamts7, Adap2, Adck2, Adcy6, Add3, Adgra3, Adgrl1, Adh1c, Adh4, Adh7, Adnp, Adnp2, Adpgk, Adprh,
Adprm, Adprs, Adra1b, Adra2b, Adrm1, Adss1, Adtrp, Aebp2, Aen, Aff1, Aff4, Afg1l, Afg2a, Afg2b, Afmid, Afp, Aftph, Agfg1, Agl, Auh, Ago1, Ago2, Agpat2, Agpat3, Agrn,
Agtr1a, Agtrap, Ahsa1, Aifm2, Aimp1, Ajuba, AK3L2-PS, Ak4, Ak6, Akap1, Akap17a, Akap7, Akap8, Akap8l, Akirin1, Akirin2, Akr1b15, Akr1c14, Akr1c3, Akr1c3l1, Akr1d1, Akr7a3, AKR7A5, Alad, Alcam,
Aldh18a1, Aldh5a1, Aldh9a1, Aldoa, Alg10, Alkbh1, Alkbh2, Amfr, Amigo2, Ammecr1l, Amot, Amotl2, Amy1, Amz2, Anapc1, Anapc16, Anapc2, Anapc5, Ang, Angpt2, Angptl4, Ankh, Ankrd11, Ankrd17, Ankrd24,
Ankrd33b, Ankrd44, Ankrd46, Anks4b, Anp32a, Anp32e, Anpep, Anxa7, Ap1g1, Ap1s1, Ap2a2, Ap3m1, Apaf1, Apbb2, Apex1, Apoc2, Apoc4, Apom, Apon, Appl1, Aqp11, Araf, Arap2, Arb2a, Arf4,
Arf6, Arhgap24, Arhgap26, Arhgap35, Arhgap42, Arhgap6, Arhgef10l, Arhgef18, Arhgef19, Arhgef26, Arhgef37, Arid4a, Arid5a, Arid5b, Arih1, Arih2, Arl1, Arl13b, Arl4a, Arl5a, Arl6ip1, Arl8a, Armc1, Armc7, Armc9,
Armcx1, Armcx3, Armcx4, Arrdc3, Arrdc4, Arsa, Arsb, Asf1a, Asl, Asns, Aspa, Aspg, Asph, Aspm, Asxl1, Atad3a, Tat, Atf1, Atf3, Atf4, Atf7ip, Atg101, Atg12, Atg14, Atg16l1,
Atg16l2, Atg5, Atg9a, Atl3, Atmin, Atoh8, Atosb, Atox1, Atp11a, Atp1a1, Atp23, Atp2b2, Atp5po, Atp6v0a2, Atp6v0e2, Atp6v1a, Atp6v1b2, Atrx, Atxn7, Aurka, Avpr1a, Awat1, Axin2, Azin1, Azin2,
B3gnt2, B4galnt1, B4galt1, Baat, Babam1, Bad, Bag2, Bag3, Bag5, Bahd1, Baiap2l1, Bambi, Baz1a, Baz1b, Bbc3, Bbox1, Bbs2, Bcar3, Bckdk, Bcl10, Bcl11b, Bcl2l1, Bcl2l12, Bcl6, Bcl6b,
Bcl7c, Bcl9l, Bclaf3, Bco1, Bdh1, Bdp1, Bet1l, Bfar, Bhlhe40, Birc2, Bkgd, Bloc1s1, Bloc1s4, Bloc1s6, Bltp1, Bltp2, Bltp3a, Bmal1, Bmf, Bmp2k, Bnip3, Bod1, Bola1, Bop1, Bphl,
Brd1, Brd10, Brd3, Brd4, Brf2, Bri3, Brix1, Brwd1, Bscl2, Bsdc1, Btaf1, Btbd1, Btbd10, Btbd2, Btbd3, Btbd6, Btg2, Btg3, Bud13, C10h17orf58, C11h21orf91, C13h1orf115, C13h2orf76, C15h14orf93, C18h5orf63,
C19h1orf198, C1galt1, C1h10orf143, C1h10orf88, C1h19orf12, C1h19orf48, C1h6orf120, C20h6orf136, C2cd2l, C2cd5, C2h1orf52, C4h2orf68, C5h1orf210, C5l1, C7h19orf25, C8h11orf71, C8h15orf61, C9h2orf69, Ca14, Ca8, Cab39, Cabin1, Cacul1, Cacybp, Cadps2,
Calb2, Calm3, Calml4, Camlg, Camsap1, Camsap3, Cant1, Capn1, Caprin2, Carhsp1, Cars1, Cars2, Casp2, Casp3, Casp4, Cavin2, Cavin3, Cbll1, Cbx2, Cc2d2a, Ccar1, Ccdc107, Ccdc112, Ccdc117, Ccdc120,
Ccdc124, Ccdc137, Ccdc174, Ccdc186, Ccdc25, Ccdc51, Ccdc61, Ccdc71, Ccdc86, Ccl26, CCL27A, Ccl3, Ccl4, Ccl9, Ccna2, Ccnb1, Ccnd1, Ccnd2, Ccnd3, Ccnf, Ccng1, Ccng2, Ccni, Ccnk, Ccno,
Ccnq, Ccny, Cct2, Cct3, Cct4, Cct5, Cct6a, Cct7, Cct8, Ccz1, Cd1d1, Cd320, Cd38, Cd47, Cd59b, Cd83, Cd99l2, Cdadc1, Cdc20, Cdc23, Cdc25a, Cdc26, Cdc27, Cdc37l1, Cdc42,
Cdc42ep1, Cdc42ep3, Cdc42ep4, Cdc42se1, Cdca2, Cdca3, Cdca4, Cdip1, Cdipt, Cdk12, Cdk13, Cdk17, Cdk2ap2, Cdk9, Cdkn1a, Cdkn1b, Cdkn2aip, Cdkn2c, Cdkn2d, Cdr2, Cdv3, Cdyl, Ceacam1, Cebpb, Cebpd,
Cebpz, Cenpf, Cep15, Cep152, Cep164, Cep19, Cep20, Cep250, Cep76, Cers2, Cers6, Cert1, Cetn2, Cfap126, Cfap410, Cflar, CGCT, Cggbp1, Cgn, Cgnl1, Ch25h, Chac1, Champ1, Chd1, Chd7,
Chd9, Chek1, Cherp, Chfr, Chic1, Chic2, Chka, Chlsn, Chmp2a, Chmp3, Chordc1, Chpf2, Chpt1, Chsy1, Ciao2a, Ciapin1, Cinp, Cipc, Cisd3, Cish, Cklf, Cks2, Clcf1, Clcn5, Clcn6,
Cldn10, Cldn12, Cldn14, Cldn3, Cldnd1, Clec4a3, Clint1, Clip2, Clk4, Cln5, Clpb, Clptm1l, Cltb, Cndp2, Cnksr3, Cnn2, Cnnm3, Cnot11, Cnot4, Cnot9, Cnpy3, Cnpy4, Cntrl, Coa3, Coa4,
Coa5, Coa7, Cobl, Cog3, Col18a1, Copg1, Copg2, Coprs, Cops2, Cops9, Copz1, Copz2, Coq10a, Coq10b, Coq9, Corin, Cox16, COX20B, Cpap, Cpd, Cped1, Cpne3, Cpped1, Cpsf6, Cpsf7,
Cpt1a, Crbn, Crcp, Creb3, Crebbp, Crebl2, Crebzf, Creld2, Crem, Crip2, Crnkl1, Cry1, Crybg2, Crybg3, Cryz, Csk, Csnk1d, Csnk1e, Csnk1g3, Csnk2a2, Csrnp1, Cstf3, Ctc1, Ctdp1, Ctdsp1,
Ctdsp2, Ctf1, Cth, Ctnnal1, Ctps1, Ctr9, Ctsc, Ctsl, Cttnbp2nl, Ctu2, Cuedc2, Cul1, Cul3, Cux1, Cwc22, Cxcl10, Cxcl11, Cxcl12, Cxcl2, Cxxc5, Cyb561, Cyb561a3, Cyb561d1, Cyb5a, Cyb5b,
Cyb5r3, Cyb5r4, Cyfip2, Cyp26a1, Cyp26b1, Cyp2a1, Cyp2d4, Cyp2f4, Cyp2u1, Cyp39a1, Cyp4b1, Cyp4f4, Cyp4f6, Cyp7a1, Cyp8b1, Cystm1, Czib, Dab2ip, Dact2, Dad1, Dag1, Daglb, Dars2, Dbr1, Dcaf17,
Dcaf7, Dcaf8, Dcp2, Dctn1, Dctn4, Dcun1d2, Dcun1d4, Dcun1d5, Dcxr, Ddah1, Ddb1, Ddb2, Ddhd2, Ddit3, Ddit4, Ddx10, Ddx18, Ddx19b, Ddx20, Ddx21, Ddx27, Ddx31, Ddx39a, Ddx42, Ddx49,
Ddx5, Ddx50, Ddx51, Ddx52, Ddx56, Ddx60, Decr2, Dedd, Dedd2, Cdk4, Dek, DENN2B, Dennd10, Dennd2d, Depdc5, Deptor, Dera, Desi2, Det1, Dgka, Dgkd, Dgkz, Dglucy, Dhfr, Dhrs1,
Dhrs3, Dhrs7, Dhtkd1, Dhx32, Dhx36, Dhx58, Diablo, Dimt1, Dis3l, Dixdc1, Dlc1, Dlg3, Dmac1, Dmtn, Dnaaf10, Dnaaf9, Dnaja1, Dnaja2, Dnaja4, Dnajb1, Dnajb14, Dnajb4, Dnajb5, Dnajb6, Dnajb9,
Dnajc10, Dnajc12, Dnajc19, Dnajc2, Dnajc21, Dnajc24, Dnajc30, Dnajc4, Dnajc9, Dnal1, Dnase1l1, Dnmbp, Dnmt1, Dnttip1, Dolk, Dot1l, Dpagt1, Dpm1, Dpp4, Dpp8, Dpy19l1, Dpy19l3, Dpyd, Dpys, Dsg2,
Dstl1, Dtd2, Dtwd1, Dtx2, Dtx4, Dtymk, Dusp1, Dusp10, Dusp22, Dusp5, Dusp7, Dusp8, Dym, Dync1h1, Dync2h1, Dynll2, DYNLT1A, Dyrk2, Dzip3, E2f5, Eaf1, Ebag9, Echdc3, Eci3, Ecpas,
Edc3, Edem2, Edf1, Edrf1, Eea1, Eed, Eef1e1, Eef2k, Efhd2, Efr3a, Egr1, Egr2, Ei24, Eid1, Eid2b, Eif1-ps3, Eif1a, Eif1ad, Eif2ak1, Eif2ak2, Eif2ak3, Eif2b1, Eif2b3, Eif2b5, Eif2s1,
Eif2s2, Eif3a, Eif3b, Eif3c, Eif3d, Eif3g, EIF3J1, Eif4b, Eif4e2, Eif4ebp1, Eif4ebp2, Eif5b, Eif6, Elac2, Elapor1, Elf1, Elf2, Ell2, Eloa, Elovl5, Elovl6, Elp2, Emc1, Emc6, Emc9,
Eml4, Enc1, Enpp2, Enpp3, Enpp5, Ensa, Entpd4, Entpd5, Eola1, Epb41, Epb41l5, Epc1, Epc2, Epha2, Ephb4, Epm2aip1, Eppk1, Eprs1, Eps8l2, Ercc5, Ercc6, Ercc6l2, Ercc8, Erg28, Ergic1,
Ergic3, Erlec1, Erlin2, Ermp1, Erp44, Errfi1, Esco2, Esd, Esf1, Etf1, Etfbkmt, Ethe1, Etl4, Etnk2, Ets2, Etv6, Eva1b, Evi5, Exoc3, Exoc3l2, Exosc1, Exosc5, Exph5, Extl1, Extl2,
Fabp12, Fads1, Faf2, Fahd1, Fam110a, Fam110c, Fam117a, Fam117b, Fam120b, Fam149a, FAM149B, Fam151b, Fam167b, Fam185a, Fam20c, Fam222a, Fam241b, Fam32a, Fam53b, Fam78a, Fam89a, Fam8a1, Fam91a1, Fam98a, Fasn,
Fastkd5, Fat1, Fbrsl1, Fbxl12, Fbxl17l1, Fbxl20, Fbxl3, Fbxl4, Fbxl5, Fbxl6, Fbxo21, Fbxo28, Fbxo30, Fbxo33, Fbxo34, Fbxo4, Fbxo46, Fbxw5, Fchsd2, Fdft1, Fem1b, Fem1c, Fermt3, Ferry3, Fev,
Fez2, Fgf1, Fgf21, Fgfr1op2, Fgfr3, Fgr, Fh, Fhip1b, Fig4, Fip1l1, Fitm2, Fkbp4, Fkbp5, Fkbpl, Fkrp, Fktn, Flot2, Fmo1, Fmo4, Fn3k, Fn3krp, Fnbp4, Fndc3b, Fndc4, Fnip1,
Fnta, Pfas, Fosl1, Fosl2, Foxa1, Foxa2, Foxa3, Foxj2, Fra10ac1, Frmd4b, Frmd6, Ftsj3, Fubp1, Fundc1, Furin, Fxr1, Fxyd1, Fyco1, Fzd1, Fzd4, Fzd6, Fzr1, G3bp1, G3bp2, Gab1, Gabarapl1,
Gadd45a, Gadd45g, Galm, Galnt11, Galnt2, Galt, Gamt, Ganc, Gar1, Gars1, Gart, Gas5, Gata4, Gata6, Gatc, Gcgr, Gch1, Gchfr, Gclc, Gclm, Gcn1, Gdf15, Get1, Gfus, Ggct,
Ggcx, Ghitm, Gimap4, Gimap6, Giot1, Glcci1, Gldc, Glg1, Glrx, Gls2, Gls, Glt8d1, Glyatl2, Glyctk, GM14744, GM20498, GM20517, GM50478, GM9833, Gmcl1, Gmeb2, Gmfb, Gmnn, Gmpr2, Gmps, Gna12,
Gna14, Gnai3, Gnas, Gngt2, Gnl2, Gnl3, Gnmt, Gnpnat1, Gnptab, Gns, Golim4, Golm1, Golph3, Golph3l, Golt1a, Gorab, Gosr1, Got1, Got2, Gpam, Gpatch2, Gpatch4, Gpbp1, Gpc4, Gpcpd1,
Gpd1l, Gpr107, Gpr137b, Gpr146, Gpr180, Gpr68, Gprasp1, Gprasp2, Gprc5c, Gpsm2, Gpt, Gpt2, Gramd2b, Gramd4, Grb10, Grb14, Grhl1, Grpel2, Grwd1, Gsap, Gse1, Gskip, Gss, Gstk1, Gstm3,
Gstm7, Gstp1, Gstt2, Gstz1, Gtf2b, Gtf2h1, Gtf2i, Gtf3c4, Gtpbp2, Gtpbp3, Gtpbp4, Gucd1, Gusb, Gyg1, Gys2, H2AW, H2bc21, H6pd, Habp4, Hacd3, Hapstr1, Hars1, Hars2, Haus8, Hbegf,
Hdac11, Hdac2, Hdac6, Hdhd3, Hdip1, Heatr1, Heatr3, Heatr4, Heatr6, Hebp1, Hectd2, Hectd3, Herc3, Herpud1, Hes1, Hexb, Hexd, Hexim1, Hgh1, Hgs, Hgsnat, Hhex, Higd1a, Hinfp, Hint3,
Hip1, Hipk2, Hjv, Hmg20b, Hmgcr, Hmgcs1, Hmgn2, Hmgn3, Hmgxb3, Hmmr, Hmox1, Hnrnpa1, Hnrnpd, Hnrnpdl, Hnrnpf, Hnrnph1, Hnrnpu, Homer1, Hook1, Hs1bp3, Hs2st1, Hsbp1, Hsd17b4, Hsd17b6, Hsd17b7,
Hsdl2, Hsf1, Hsf2, Hsp90ab1, Hspa14, Hspa1a, Hspa5, Hspb1, Hspb6, Hspb8, Hspd1, Hspe1, Hsph1, Htatip2, Huwe1, Hyal3, Hycc2, Hyi, Hykk, Hyls1, Hyou1, Iah1, Iars1, Icoslg, Id1,
Id2, Id4, Idh1, Idh3a, Idh3g, Ids, Idua, Ier2, Ier3, Ier5, Iffo2, Ifi30, Ifi35, Ifit2, Ifnar1, Ifnar2, Ifngr1, Ifrd1, Ift140, Ift172, Ift27, Ift46, Ift52, Ift70b, Ift81,
Iftap, Igf2bp3, Igf2r, Igfals, Igfbp1, Igfbp4, Igfbp7, Igip, Igtp, Ikzf5, Il10rb, Il1a, Il1b, Il33, Il6r, Ilf2, Immp1l, Imp3, Impa1, Impact, Ing1, Ing2, Inhba, Inip, Ino80,
Inpp5e, Insig1, Insig2, Ints6l, Ip6k1, Ipo11, Ipo4, Ipo5, Ipo7, Ipp, Iqgap2, Iqub, Ireb2, Irf1, Irf2bp2, Irf2bpl, Irf6, IRGM1, Irgm2, Irgq, Irs2, Irs3, Irx1, Isg20, Isoc1,
Isoc2a, Ist1, Itfg2, Itga1, Itgb5, Iws1, Jade1, Jcad, Jkamp, Jmjd1c, Jmjd6, Jmjd8, Jun, Junb, Jund, Jup, Kank1, Kank2, Kansl2, Kansl3, Kat14, Kat7, Katna1, Kbtbd2, Kbtbd4,
Kcmf1, Elk3, Kcnk5, Kctd10, Kctd15, Kctd2, Kctd20, Kctd9, Kdelr1, Kdelr2, Kdm1a, Kdm1b, Kdm2a, Kdm3a, Kdm5a, Kdm5b, Kdm6a, Kdm6b, Kdm7a, Kdm8, Kdsr, Keap1, Khnyn, Kiaa0232, Kiaa0586,
Kiaa1191, Kif13a, Kif20a, Kif20b, Kif23, Kifap3, Kifc2, Klc4, Klf10, Klf11, Klf12, Klf15, Klf2, Klf6, Klf9, Klhl21, Klhl25, Klhl7, Klhl9, Kmo, Kng2, Kpna1, Kpna4, Kpnb1, Krr1,
Krt18, Krt79, Krt87, Krtcap2, Kti12, Ktn1, L3hypdh, L3mbtl3, Lage3, Lama3, Lamc1, Lamtor2, Lamtor3, Lancl1, Lap3, Large1, Lclat1, Lcmt2, Ldah, Lemd3, Leprot, Letm1, Lgals9, Lgalsl, Lgsn,
Lhfpl2, Lhpp, Lias, Lig4, Lilra5, Lima1, Limk2, Lims2, Lipt2, Litaf, Lix1l, Llph, Lmna, Lmnb1, Lmo4, Lnpk, LOC100361067, LOC100365089, LOC100909675, LOC100909928, LOC100910237, LOC100910424, LOC100911534, LOC100911553, LOC100911627,
LOC100911719, LOC100912031, LOC100912041, LOC100912093, LOC100912151, LOC100912167, LOC102546420, LOC102546432, LOC102546784, LOC102547700, LOC102549203, LOC102549726, LOC102550246, LOC102550606, LOC102551251, LOC102552343, LOC102552369, LOC102553541, LOC102553917, LOC102554026, LOC102554398, LOC102554630, LOC102554695, LOC102554796, LOC102554883,
LOC102555400, LOC102555644, LOC102555928, LOC102556004, LOC102556093, LOC120102855, LOC501038, LOC680724, LOC685590, Lpar6, Lpcat1, Lpgat1, Lpin1, Lpin2, Lpl, Lpxn, Lratd2, Lrba, Lrch1, Lrg1, Lrig3, Lrp1, Lrp11, Lrp2, Lrp3,
Lrp5, Lrp6, Lrrc28, Lrrc41, Lrrc42, Lrrc47, Lrrfip1, Lrrfip2, Lsg1, Lsm10, Lsm12, Lsr, Lta4h, Ltn1, Ltv1, Luc7l1, Lurap1l, Lyar, Lypla1, Lyplal1, Lyrm2, Lyrm9, Lysmd2, Lysmd3, Lysmd4,
Lyst, Lzts3, Macir, Macrod1, Macrod2, Mad1l1, Mad2l1bp, Maf1, Mafb, Maff, Mafg, Mafk, Magohb, Magt1, Mak16, Mal2, Maml1, Man1a2, Man2a1, Map2k1, Map2k5, Map3k12, Map3k14, Map3k20, Map3k8,
Map4k4, Map7, Mapk12, Mapk14, Mapk1, Mapk6, Mapk8, Mapk9, Mapkapk2, Mapre1, Mapre3, Marcks, Mark3, Mars1, Masp2, Mast3, Mat2a, Matr3, Mavs, Mb21d2, Mbd1, Mbl1, Mblac1, Mbnl3, Mcfd2,
Mcl1, Mcm7, Mcoln1, Mcur1, Mdfic, Mdm2, Mdm4, Mdn1, Mdp1, Me3, Med13, Med15, Med23, Med31, Med4, Med7, Mef2a, Mef2d, Meis1, Meis2, Meox2, Metap1, Mettl13, Mettl14, Mettl15,
Mettl16, Mettl23, Mettl3, Mettl6, METTL7A1, Mettl8, Mex3c, Mex3d, MFAP1B, Mff, Mfhas1, MFSD14A, MFSD4B, Mfsd6, Mgat1, Mgat4b, Mgll, Mgme1, Mical2, Mical3, Mid1ip1, Mideas, Midn, Mier3, Mif,
Mims1, Mims2, Mindy2, Mindy3, Mink1, Minpp1, MINUTE, Mios, Mipep, Mki67, Mkln1, Mknk2, Mlh3, Mllt11, Mllt3, Mmgt1, Mmp15, Mmp24, Mms19, MOBQ2, MOBQ4, Mocs2, Mogs, Morc3, Mospd3,
Mpc1, Mpdz, Mpeg1, Mphosph10, Mpnd, Mppe1, Mreg, Mrm3, Mrpl11, Mrpl14, Mrpl2, Mrpl20, Mrpl34, Mrpl47, Mrpl51, Mrpl52, Mrps12, Mrps17, Mrps2, Mrps21, Mrps24, Mrto4, Msh2, Msh3, Msl3l2
